FAAP24
Homo sapiens, CM4AI KOLF21J CRISPRi Gene Perturbation Atlas, Harmonizome

Up-regulated genes (227):
MOG, ZNF593OS, CERKL, TMPRSS11A, DLK1, NLRP3, GPAT3, SEMG1, HSPA1L, STMN4, CHST10, NPTN, PPP1R3D, C1QL3, SDSL, LIMS4, RAB4A, BDKRB2, TFPI, TG, SLC22A23, SCRT2, TMPRSS6, SPMIP10, CES3,
INHA, SPATS2L, CD5, MS4A12, GDAP2, MT1HL1, MAG, CEND1, CA7, DGCR6, ZNF705D, MAL, ZNF446, NELL1, FAM107A, GSTT4, C11orf96, LY6K, SRF, ARMC12, DNAAF4, PKD1L1, AQP10, IRF8, DQX1,
GPR6, TMEM201, CYP2C18, FBXO40, PNLDC1, PIP4K2B, NKX6-2, TPTE2, TAFA3, GOLGA8R, NKX2-5, OR14A16, MAGEB3, MMP3, GRN, ABCA8, LONRF2, GPR150, RGCC, RTBDN, CCDC197, ACADL, PDE12, SNX31, ZMAT3,
ASPA, GRAP, SGPP2, UBE2U, THBS1, PTPRH, SPINK6, OOSP1, TRPM8, SOAT2, CXCL5, FUT2, ABHD17B, BCL2L1, TRIM67, IDO2, CPNE9, R3HDML, NKX2-6, LOX, EXOC3L4, PSMA8, BACE2, PHYHIP, ASCC1,
H3C3, CXCL14, H4C14, SLC26A4, SDS, C9orf57, THBD, ETV7, PSMA3, PTAFR, CELA3A, VIT, FAM131C, KRTAP5-2, ZNF687, CENPK, OR52A5, RSPO3, PRDM16, C20orf144, ANKRD63, NRDC, FLI1, GATA1, DAPP1,
LKAAEAR1, REN, HSP90AB1, ATP2B3, LINC02798, ITGAL, ANKRD55, SEC24D, CCDC78, GATA3, C2CD4B, ACP4, SLC6A2, DRICH1, PCDHA5, LY96, COL1A1, NANP, TFR2, BPIFC, EDDM3A, CLCA2, MAN1B1, SLC6A13, LOC124903233,
SHC4, MTNR1B, S100A1, PADI1, MAB21L3, ZNF560, PCDHA11, PISD, IL34, ERP27, MUC5B, NWD2, TMPRSS12, LTF, LTA, ADAM29, ZNF205, ASCL1, TMEM271, STX11, NFATC1, STYXL2, SLC9A3, SPHKAP, SLC28A1,
TPRX1, ESRRA, FBXO39, ANKRD61, TPGS1, ZAR1L, ZNF534, UMOD, NOTCH3, MLC1, CLIC3, NPIPA7, SLC5A7, HAL, IL31RA, NT5C1A, OR56A3, PLCD4, SNIP1, DDX28, SST, TRIM25, TAFA1, IL6, CHRM4,
GC, ADRB3, SIRT1, SH2D6, ITGA11, LY6H, ASS1, ISL1, LURAP1, CYP2J2, C1GALT1C1L, PRSS21, GOLGA8H, IFI35, CAMK2B, SYT5, ASIC3, ADIG, GLIPR1L2, FAM50A, SGK2, EMILIN3, PPIAL4G, KCNK4, SBSN,
PROP1, MARF1
